Gene list: AT1-SHH-29
Species: Homo sapiens
Database: Enrichr library LINCS L1000 Chem Pert Consensus Sigs
Set type: genes differentially expressed after treatment with a drug or compound
Resource: https://maayanlab.cloud/sigcom-lincs/#/Download

Up-regulated or higher (243):
ADAM19, ADM, AIM2, AKAP12, ALDH1A1, ALDOC, ANKRD10, ANKRD55, ANXA6, AP2M1, ARHGAP6, ARL6IP5, ARMCX3, ATP5MC2, ATP6AP2, ATP6V0E2, B2M, BAD, BCL7C, BIRC3, BMP7, BST2, BTN3A2, BUD23, C1R,
C3, CA2, CAMK2N1, CAMLG, CARHSP1, CASP10, CAV2, CCN2, CD27, CDC14B, CDH13, CDK14, CDK6, CHL1, CHPT1, CLDN1, CNPY2, CNR1, COBLL1, CRYBG1, CSAD, CTSS, CUL4B, DDX3Y, DHTKD1,
DIRAS3, DIXDC1, DKK1, DMD, DNAJC7, DUT, ECHDC2, ECI2, EDF1, EFEMP1, EIF1AX, EIF1AY, EIF4B, EIF5A, EIF5B, ELF5, ELP1, EMP2, EPB41L2, EPHB2, ERAP2, ERBB2, FBXO11, FGFR1, FHIT,
FOXD1, FOXL2, FZD6, GALNT12, GALNT6, GANAB, GDE1, GNAQ, GNG7, GNPTAB, GPRASP1, GTPBP8, GYPC, HACD2, HDGFL3, HELLS, HLA-B, HLA-DOB, HLA-E, HLA-F, HLA-G, HNRNPD, HOXB6, HOXB7, HOXC10,
HOXC6, HOXD10, HSD11B2, HSPA2, HSPA4, IARS2, ICOS, IDO1, IGFBP2, IGFBP5, IL27RA, IL2RG, IL6ST, ITFG1, ITGA6, ITGB3, KCNJ16, LAMA4, LAMC1, LAMP3, LBH, LMNB1, LONP2, LPGAT1, LPP,
LSM5, LTB, LXN, LY75, LYN, MAGEA12, MAOA, MED1, MEF2C, MINDY1, MMP12, MRPS2, MZT2A, NDN, NETO2, NID1, NLGN4X, NLRP2, NME4, NR2F2, NR4A1, NRGN, NTRK2, NUCKS1, NUDT4,
NUSAP1, P4HB, PACSIN3, PCYOX1, PDE4B, PDGFC, PDIA3, PEBP1, PIR, PLAAT4, PLAC8, PLCE1, PLEKHA1, PLOD2, POGLUT2, PRKAR2B, PRPF40A, PRPS2, PRR11, PSMB8, PTCH1, PTGER3, PTGER4, RAB11FIP2, RAD23B,
RBM3, RBM34, RBP1, RETREG1, RNF128, RNFT2, RPS4Y1, RPS6KA3, RRS1, RUBCNL, RUFY3, SEC62, SERPINA1, SERPINB9, SFPQ, SFRP1, SGK1, SH3YL1, SIDT2, SLC22A5, SLC35A2, SLC39A8, SLC5A6, SMARCC1, SNAP23,
SORBS2, SORD, SPAG16, SPTLC1, STAT1, STIMATE, STX1A, SYNGR2, TAP1, TBC1D4, TCIM, TENT5C, TFPI, TFPI2, TGFA, TLE5, TM7SF3, TM9SF3, TMED3, TMEM14B, TMEM255A, TMEM87A, TNFSF10, TOMM20, TOX3,
TRAF4, TRIM14, TRIM22, TRIM8, TRPM4, TSPAN12, TSPAN13, TSPAN31, TSPYL1, TUBGCP3, TXNDC9, TYRO3, USP14, UXS1, ZBTB20, ZMAT3, ZNF652, ZNF721

Down-regulated or lower (247):
RNF44, FAM110B, ZNF195, SLC2A5, TNFRSF1A, CEBPG, DPYSL2, FCGR3B, STX3, ASS1, PLPP3, MBP, SERPINB2, DDIT3, PENK, EREG, CD9, GPSM2, CFD, PLCB1, TPSAB1, SPRR1B, BASP1, MAB21L1, ARG1,
CHAC1, VPS72, DHRS2, AKR1C1, SERPINB5, NPIPA1, CTSG, ADCY2, KRT5, FAF2, GPX3, ZNF423, FADS2, S100P, KRT6A, DACH1, PGGHG, CD69, MFAP4, DHRS9, CYB5A, IFI30, CLIC4, DDAH1, CCR1,
PTP4A1, EVI2A, STK26, PDE4DIP, KLK5, HEBP2, TCFL5, SPRR1A, MOSPD1, ACKR1, AKR7A3, SELE, ZIC1, IFI27, ETNPPL, KRT6B, PCDH17, CSRP2, PCOLCE, TLR4, LPL, NDRG1, ZNF395, COMP, ECM1,
S100A8, PLA2G4A, MAD1L1, HNRNPAB, DNAJB6, ODC1, SFN, FXYD6, DCT, PMP22, ELN, IPO13, PERP, AKR1C2, SCGB2A1, MKKS, SHB, ZNF165, CRISPLD2, MAP7, ZSWIM8, PMM2, ADA, TYRP1, KRT1,
GPM6B, CCNB1IP1, ASCL1, TIMP3, CX3CR1, SLPI, PCNA, SQSTM1, AP5M1, KLK6, ANXA11, KRT23, ELANE, ATP6V1D, CPE, TOX, AGT, GJA1, LTF, PUF60, HGF, KRT16, IFRD1, CHRNA3, STAB1,
FOS, CRCT1, PEPD, UBR4, PDGFRB, OLFML2A, AKR1B10, CEBPB, DEFA4, MPO, UPP1, CD8A, STC2, ABHD4, CHKA, NAMPT, TPSB2, ELOC, PMEL, TTN, MORF4L2, DSP, F13A1, SLCO4A1, SLC1A1,
S100A12, ITGAM, TIPARP, TENT4A, MT1X, NRBF2, DNMT3A, TRIB3, KRT14, SLC14A1, ANKRD28, TM4SF1, CEACAM8, LPAR1, SLC7A1, GSR, SETBP1, IKZF1, S100A14, RRP12, PGF, DAAM2, PNMA2, ADGRL2, CALML3,
CPA3, NDP, KRT17, ADAMTS1, BEX1, CDA, PI3, CRABP2, HK2, FN1, MAPKAPK5, CLEC3B, MREG, MMP2, ALDOA, MAP1LC3B, SNX7, HOMER3, BANP, AKR1C3, ADGRA3, NFE2, PEA15, S100A7, ZNF410,
COG2, RIN2, PFN2, AZU1, RGS5, CD84, ADAMTS5, HAL, PLTP, KLK7, SLC16A6, CRABP1, KLK10, GULP1, PTGDS, LCK, PFKP, TTC39A, SPON1, ADARB1, PAFAH1B1, LAIR1, PALLD, TGFB3, KLK11,
LUM, IL1RN, SOS2, LCN2, SSH1, XBP1, KRT81, KCNK1, NXN, HMOX1, S100A9, MAPKAPK2, SCGB1D2, GMPR, PRSS3, EFHD1, COL6A3, PTN, CXCL3, PKP1, SPRR2B, S100A2
